Organism: Mus musculus
Source: Enrichr library RNAseq Automatic GEO Signatures Mouse
Set type: genes differentially expressed between conditions of a GEO RNA-seq study

Up-regulated or higher (250):
2410002F23Rik, 4933427D14Rik, 9330151L19Rik, Aasdh, Abcc3, Abra, Adam11, Adamts17, Adar, Adat3, Akap13, Akap8, Ankle1, Ankrd11, Ankrd23, Ap5z1, Appl2, Arhgap36, Arhgap39, Arhgef12, Atat1, Atf7, Atp13a1, Atp9b, Bbs1,
Brat1, Brd8, Brpf1, C2cd3, Capn15, Casp2, Cbfa2t2, Ccl5, Ccp110, Cd37, Cdh22, Cecr2, Celsr1, Cenatac, Chd7, Chd8, Cherp, Clec4a1, Cntn3, Cpeb1, Crebl2, Crebzf, Csf2ra, Cspp1, D130043K22Rik,
Dclk2, Dennd6b, Dgkq, Dnaaf3, Dnajc16, Dnase1, Dst, Dstyk, Dvl1, E130308A19Rik, Elmo1, Eme2, Hlf, Evc, Fam135a, Fam53b, Fbf1, Fbxl20, Fhip2b, Fmn1, Fnbp4, Frem2, Rufy3, Gab1, Gabrr2,
Gcn1, Glb1l, Glis3, Gm10476, Gm11282, Gm11662, Gm11763, Gm20605, Gm28042, Gm3500, Gm37568, Gm38241, GM42688, Gm44024, Gm5717, Gm8893, Gm9403, Golga4, Golgb1, Gon4l, Gpc2, Gpcpd1, Gpr137c, Grin3b, Hcfc1,
Hdc, Heyl, Hipk2, Homer2, Cpd, Hs3st3b1, Hspa1l, Htt, Hunk, Il17rd, Ip6k2, Iqsec1, Katnip, Kdm4a, Khdc4, Kif13a, Kif9, Kmt5c, Krabd3, Lamc1, Lilrb4a, Lime1, Lrig3, Lrp5, Lrp8, Lrrc75b,
Lrrtm1, Ltbp1, Lyst, Mafg, Map3k5, Med23, Mettl25b, Mical3, Mks1, Mlip, Mlxip, Mlxipl, Atr, Mms19, Msh3, Mtcp1, Mtss1, Nat10, Ndor1, Nek8, Nol4l, Notch2, Pabpn1, Pald1, Pclo,
Pde2a, Pfkfb2, Phka1, Phkg2, Pik3r3, Pipox, Pitpnm1, Plxnb1, Pnisr, Pnpla6, Polr1a, Ppm1h, Ppp1r9a, Ppp4r4, Prdm9, Prr14l, Prr18, Tep1, Ptpn14, Tns1, Rab36, Rasa4, Rbmx, Pan2, Rexo1,
Rhot2, Rnf123, Rnf40, Robo1, Rpap1, Rtel1, Runx3, Safb, Sall1, Sapcd1, Scrib, Sipa1l3, Skic2, Slc25a36, Slc25a42, Slc27a1, Slc43a2, Slc5a3, Slco3a1, Smg5, Snhg16, Snph, Spag8, Spen, Spice1,
Spred3, Ss18l1, Stab1, Stk11ip, Stkld1, Sympk, Syne2, Syt2, Szt2, Tacr1, Tagap1, Tanc2, Taok2, Tasl, Tchp, Tcirg1, Tecpr1, Telo2, Tepsin, Tert, Thsd7b, Tlcd5, Tle2, Top3b, Trim2,
Trp53bp1, Ube4a, Ubr2, Ubxn11, Usp20, Usp40, Vdr, Wdr17, Wiz, Wnk4, Wsb1, Xpr1, Yeats2, Ypel2, Pex1, Zfp598, Zfp710, Zfyve26, Zfyve27, Zgrf1, Zmym6, Znrf1, Znrf3, Zscan20

Down-regulated or lower (250):
4921524J17Rik, Abcg2, Acot9, Acp1, Actr3, Adk, Agpat5, Aimp2, Ak6, Aldh9a1, Aldoa, Anxa1, Anxa7, Aprt, Arfip1, Arl6ip5, Arl6ip6, Armc1, Arpc5, Aspn, B2m, B3gnt2, Banf1, Bcl10, Bola2,
Btg3, Bzw1, C1galt1c1, Cacybp, Calm1, Calm2, Calm3, Capza1, Casp3, Cct4, Cct5, Cct7, Cd63, Cdk1, Cdkn1c, Cfdp1, Chmp5, Cks1b, Cln5, Cmpk1, Cnbp, Cnih1, Commd1, Copb1, Cops6,
Coq10b, Coxfa4l3, Cyp51, Dars1, Dipk1b, Dmac1, Dnaaf10, Dnph1, Dstn, E030024N20Rik, Eef1d, Eif1a, Eif1ax, Eif1b, Eif2s1, Eif2s2, Eif3e, Eif3m, Eif4a-ps4, Eif4e, Emd, Esd, Etfa, Fabp5, Fau,
Fh1, Fxyd1, Fxyd5, Gch1, Gemin6, Ghitm, Glrx3, Glrx5, Gm10123, Gm12416, Gm13290, Gm14305, Gm14419, Gm15387, Gm21596, Gm4767, Gm6055, Gm9830, Gnai3, Gng10, Golt1b, Gskip, Gtf2b, Gtf2e2, Gtf2f2,
Gtf2h5, Haus2, Hexb, Hilpda, Hmgb1, Hprt1, Hsd17b12, Idh3a, Idi1, Idi1-ps1, Ier3ip1, Ifitm3, Itgb1bp1, Itm2a, Klhl9, Kng1, Krtcap2, Ldaf1, Ldha, Leprot, Map2k1, Med28, Med30, Med6, Mettl18,
Mif, Mmadhc, Mgat2, Morf4l2, Mospd1, Mrm2, Mrpl17, Mrpl18, Mrpl28, Mrpl3, Mrpl35, Mrpl40, Msmo1, Mt1, Myl12a, Myl6, Nanp, Drg1, Ndufaf1, Nme2, Nudcd1, Nup43, Nutf2-ps1, Ola1, Oxct1,
Pak3, Pcna, Pdcl3, Pdia3, Pdk3, Pgam1, Pgk1, Pigk, Plac8, Pmpcb, Pno1, Polr2d, Polr2i, Ppia, Ppp1r11, Ppp1r8, Prdx3, Prdx5, Prpf38a, Prps1l3, Prxl2a, Psma4, Psmb7, Psmd10, Psmd13,
Psmd14, Psmd7, Qdpr, Rab1a, Rab5a, Raly, Rap1b, Rap2c, Rasl11b, Rbx1, Rdh11, Rer1, Rnf7, Rnh1, Rpl27, Rpl36al, Rpp30, Rps29, Rraga, Rsl24d1, Rwdd1, S100a6, Sap18b, Sdc1, Sdhd,
Sec61b, Septin7, Serpinb6a, Serpinb9, Sertad1, Sf3b5, Slc17a3, Slc39a11, Smim12, Smim15, Smim3, Smu1, Snrpb2, Snrpf, Snu13, Spcs2, Spcs3, Spg21, Sptlc1, Srp9, St13, Strap, Sugt1, Taf13, Tceal8,
Tes, Timcc, Timm23, Tiprl, Tm4sf1, Tmem70, Tmprss7, Tnfaip8, Tpi1, Tpt1-ps3, Trappc2l, Tspo, Tuba1a, Txndc17, Txnl1, Txnl4a, Uba2, Ube2e1, Ube2n, Ube2n-ps1, Ugp2, Uxs1, Vps26a, Vps35, Ywhae

Set: Gdnf Tubule Morphogenesis Adpkd GSE151949 1
Study: GSE151949
